Organism: Mus musculus
Source: Enrichr library RNAseq Automatic GEO Signatures Mouse
Set type: genes differentially expressed between conditions of a GEO RNA-seq study

Up-regulated or higher (250):
Bnip3 Hormad1 Dusp1 Tcea3 Fos Sephs2 Tfap2c Ifitm3 Akap1 Aldoa Gnpda1 Phc1 Zfp992 Triml1 Scpep1 Mtcl1 GM10719 Pmm1 Lmtk2 Rbpms Gm5869 Abcc4 Chchd10 Egr1 Dnajc21
Dppa4 Shmt2 Iqgap1 Pla2g1b Ogdhl Sall1 Ooep Trim25 Ddx4 Slc35f2 Krt42 Epcam Plcg2 Cdt1 Cldn4 Hook1 Rex2 Rps6ka1 Alg13 Hook2 Map7 GM10800 Stag3 Haus4 Cd9
Aars1 Sox2 Calcoco2 Tjp2 Dppa2 Piwil2 Mageb16 Apobec3 Syngr1 Mybl2 Nabp1 Sycp3 Pgam1 Rpl10l Rest Upp1 Msh2 Aldoc Msh6 Triml2 Ubald2 Mreg Gm14058 Zfp600 Rps4l
Fam169a Tfcp2l1 Alpl Niban1 Hsp90ab1 Avpi1 Hat1 Uck2 Pald1 Stk17b Klf2 Eno1 Ndrg2 Gsta4 Hspbap1 Coxfa4l2 Hprt1 Rpl26 Parp1 Zfp979 Pkp2 Sgk1 Rps15a-ps8 Xrcc5 Dhx16
Ash2l Pgm2 Gart Pycard Adam23 Vrtn Esco2 Gm8420 Uap1l1 Itpk1 Slc2a3 Tpd52 Zfp981 Tagln2 Glud1 Apoe Hk2 Fgf4 Pou5f1 Usp28 Rnf17 Gldc H3c7 Gars1 Cdh1
Rbmxl2 Zfp980 Ephx2 Cripto Fam25a Asah1 Icam1 Dst L1td1 Spp1 Lrrc34 Urb2 Ero1a Gm9742 Mthfd1 Lrp11 Cbx7 AU015836 Spint2 Pmaip1 Eif4ebp1 Ass1 Anxa7 Gm6871 Sik1
Dppa5a Eif5al3-ps Renbp Pdzd4 St14 Akap12 Naf1 Atp1b1 Akap19 Gm12070 Pim3 Tdgf1-ps1 Kat2b Fabp3 Cep170b Dnmt3b Nlrp12 Ifitm1 Klf9 Lrriq4 Pdk1 Syce2 Tuba4a Nanog Mapkapk3
Lama5 Nid2 Tkt Anxa11 Trim6 Nampt Trak1 Gcnt2 Ltbp4 Tet1 Ifi30 Ephx1 Myo10 Eras Helb Gjb3 Ezr Ap1m2 Irf2bpl Meioc Gm13456 Nhsl3 Ubc GM10718 H2ac7
Mcf2 Klf4 Tcfl5 Gm17067 Dlgap3 Esrrb Gab1 Ttc39b Trim71 Hsf2bp Igfbp2 Pfkp Sall4 RP24-313C11.3 Nek2 Dennd2c Fut9 Slc7a5 Hexb Tcl1 F2rl1 Flnb Cobl Rbpms2 Pfkl
Kdm5b GM10801 Slc7a7 Cds1 Bst2 Tgif1 Mkrn1 Ung Etv5 Cyb5r1 Fzd5 Utf1 Slc3a2 Atmin Zfp998 Asns Mtmr7 Gnl1 Agtrap Diaph1 Zfp991 Lamc1 Jarid2 Hspb1 Glo1-ps

Down-regulated or lower (250):
Dcc, Add2, Adgrl2, Adgrv1, Afp, Aif1l, Akap6, Alas2, Alcam, Amot, Angpt1, Apba2, Asb4, Asxl3, Bin1, Bmi1, Cachd1, Calcrl, Capn6, Casd1, Ccnd2, Cd24a, Cd34, Cd93, Cd99l2,
Cdh11, Cdh2, Cdh5, Cdk14, Cdkn1c, Col11a1, Col23a1, Col26a1, Col2a1, Col4a5, Col5a2, Col9a1, Colec12, Cped1, Crabp1, Crabp2, Crispld1, Ctnna2, Cxcl12, Cxxc4, Dach1, Dbn1, Dlk1, Dpysl2, Dpysl3,
Dtx4, Ebf2, Ednrb, Eid1, Elavl4, Emilin1, Epha3, Epha7, Erbin, Ets1, F2r, Fabp5, Fabp7, Fat3, Fat4, Fbn2, Fli1, Flrt2, Flrt3, Fndc3c1, Foxc1, Foxp2, Fras1, Frem1, Fzd3,
Gas1, Gdf11, Gli3, Gm10163, Gm10240, Gm13370, Gm13394, Gm15772, Gm6166, Gm8113, GM9747, Gpc3, Gpc6, Gpm6b, Gpx8, Grb10, Gstm5, Hand2, Hba-a1, Hba-a2, Hbb-bh1, Hbb-bs, Hbb-y, Hemgn, Heph,
Hmcn1, Hmga2, Hmgb3, Hoxd3, Hp1bp3, Igf1, Igf2, Igfbp4, Igfbp5, Ildr2, Isl1, Itga8, Itga9, Itm2a, Jam3, Kdr, Krt5, Lbh, Lhfpl2, Lhx8, Limch1, Lix1, Lpar1, Lrrn1, Maged1,
Maged2, Map2, Marcks, Mecom, Mef2c, Megf9, Meis1, Meis2, Mest, Metrn, Mex3b, Mfap2, Mllt3, Mmp16, Mmrn1, Pfn2, Mrc2, Mthfd2l, Mxd4, Myh3, Myh6, Ncam1, Ndn, Ndnf, Nedd9,
Nell2, Nnat, Nr2f1, Nr2f2, Nrep, Nsg1, Onecut2, Pax3, Pcdh18, Pde1c, Pdgfra, Pdzrn3, Peg3, Pgm5, Phldb2, Pik3r3, Pkdcc, Pkia, Plagl1, Plekho1, Plxna2, Pogk, Pou3f2, Pou3f3, Prex2,
Prkar2b, Prom1, Prrx1, Psd3, Ptbp2, Pth1r, Ptprd, Ptprz1, Pxdn, Rbmx, Rbp1, Reln, Rhobtb3, Robo2, Rps18-ps6, Rps24-ps3, S1pr3, Sall2, Samd14, Scube1, Sema3a, Sema3c, Sema6d, Senp7, Serpinh1,
Sh3bgrl, Slc25a24, Slc36a4, Slc4a1, Slc8a1, Slitrk6, Smarca2, Sorbs2, Sox11, Sox5, Sox6, Sparcl1, Spon1, Spsb4, Ssbp2, St8sia4, Stab1, Syne2, Tcaf1, Tcf12, Tet3, Tie1, Tmem132c, Tnfrsf19, Tsc22d3,
Tshz1, Tspan12, Tspan6, Ttc3, Ttn, Tuba1a, Tubb3, Twist1, Unc5c, Vcan, Vcp-rs, Vgll4, Vopp1, Vtn, Wls, Zeb1, Zeb2, Zfhx4, Zfp422, Zfp608, Zfp618, Zic1, Zic4, Zik1, Zim1

Set: Retinoids Rapid Hox Clusters GSE61590 1
Study: GSE61590
